ITPR3 knockdown 96h HA1E
Homo sapiens, Enrichr library L1000 Kinase and GPCR Perturbations

Set type: genes differentially expressed after knockdown, knockout, mutation or overexpression of the named gene
Resource: https://clue.io/

Up-regulated or higher (300):
ABHD11, ACADL, ACOT7, ADARB2, ADCY9, ADGRE3, AFF2, AHCYL2, AKIRIN2-AS1, AMPD2, ANKRD1, AOC4P, AP4M1, APOO, AQP8, ARHGAP28, ASCL1, ATP5PB, ATXN3L, AXIN1, B3GALT1, B4GALT2, B9D1, B9D2, BCAS1,
BRCA1, BRIX1, BTK, BTN2A2, C14orf93, C1orf116, C8orf44, CCDC170, CCDC33, CCL23, CCNA1, CD207, CD40LG, CDADC1, CDC20, CDHR5, CENPU, CGA, CHRNB4, CIITA, CNTFR, COL2A1, COQ8A, COX10, CPLANE1,
CREBZF, CRHR1, CTAGE1, CTAGE11P, CTIF, CYB5R3, CYP7A1, DCPH1, DHRS7, DNAAF8, DNAH2, DNAI2, DND1, DPH5, DUS4L, DYNC2I1, EBF2, EGLN2, EIF5A2, EIF5B, ENY2, ESRRA, EVI5, FASTKD4, FGF9,
FHL1, FLJ11710, FLJ20712, FOXL1, FSTL3, FUT3, GABRG3, GADD45GIP1, GAPDHS, GARNL3, GDPD5, GFRA1, GH1, GID4, GNL3LP1, GNRH1, GPATCH4, GPR135, GPR39, GPR45, GUF1, H2AC15, H2AC4, H2BC10, H2BC6,
HCG4B, HDAC9, HERC2P3, HK1, HNF4G, HOOK2, HOXA6, HOXA7, HOXB8, HRC, HRH4, HTN3, ID2B, IFNA10, IFNA2, IFNA21, IFNA6, IHH, IL1R2, INTS3, ITGAX, JADE2, JAM3, KAZN, KCNA1,
KCNAB3, KCNJ13, KCNK5, KERA, KIF25-AS1, KIRREL1, KIT, KLF17P1, KRT75, KRTAP1-1, KRTAP4-7, L3MBTL1, LCOR, LGALS2, LHX1, LILRP2, LINC00474, LINC00837, LLPH, LOC100129250, LOC284244, LOC730227, LPL, LRRC19, LTA4H,
LYN, LZTS1, MAGEC3, MAGEH1, MAP3K14, MAP3K20, MAPRE2, MAST3, MBP, MC2R, MEAK7, MIP, MKRN3, MKRN7P, MLL4, MLLT1, MLLT3, MMP28, MROH7, MRPS18C, MRS2, MTCH1, MTNR1B, MUSK, MYB,
MYCL, MYO1C, MYO7A, NALF1, NEUROD4, NFKB2, NKAIN1, NOS1, NOVA2, NPY6RP, NR3C1, NSUN7, OBP2A, OR12D2, OR7E156P, OSBPL1A, PABPC3, PAK6, PDCD11, PDE4C, PEX5L, PFKFB2, PHLDB1, PIDD1, PIGZ,
PIK3CG, PJA1, PLEKHG3, POLL, POLR1E, PPAN, PPP4R4, PREP, PSMD14, PSMG2, PTGS2, PVT1, PYY, RAD52, RALGPS1, RAP1B, RASSF7, RBM17, RBM34, RBMS2, RBMXL2, RENBP, REPS1, RNF32, RNF8,
RPL31, RPL7, RPS6, RRAD, RRAS, RRP7A, S100A4, S1PR2, SATB1, SCGB1D1, SESN1, SEZ6L, SH2B2, SH2D1A, SIRT3, SIRT7, SIVA1, SLC12A4, SLC14A1, SLC25A10, SLC25A31, SLC25A42, SLC29A2, SLC36A1, SLC43A1,
SLC45A2, SLC4A5, SLC5A4, SLC5A7, SLC66A3, SLC67A1-AS, SLC6A2, SMR3A, SNX3, SOX30, ST6GALNAC2, STK10, STS, SULT1C2, SUSD5, SYNJ2, TARS2, TAS2R7, TBR1, TCL1B, TEX11, TEX41, TGFB2, THAP11, TMEM238L,
TOR4A, TRADD, TRAV8-3, TRIM48, TSKS, TSPOAP1, TTLL5, TUBA4B, TULP2, ULK2, USP9X, VEGFD, WNT2B, ZBED4, ZC3H13, ZC3H7B, ZFYVE26, ZNF137P, ZNF287, ZNF41, ZNF549, ZNF592, ZNF665, ZNF672, ZNF778

Down-regulated or lower (300):
TOE1 HLA-F SIPA1 PPIC TBC1D22B ZHX3 CDK13 CD99 NKX3-1 CD44 CSNK2A2 RPS18 MIA3 GYG1 GDE1 TRPM8 CTLA4 TBC1D8 PIGA ZNF174 MOGS HS3ST2 SLC35B1 USP21 DNM1
RPL39 GPR107 RPS28 COASY GPR22 JMJD6 GLUD2 AMH RECQL5 SHC1 DHX40 CHRM4 RASSF8 LOXL2 E2F6 NOP16 PATZ1 LIG3 RPSA SLC37A4 APOLD1 MPDU1 SPARC LINC01963 KLHL24
PMEPA1 RPL41 RSL24D1 SV2A CDC27 C1orf21 ADAM22 MOCS2 KIAA0513 PDS5B GALT LSS IPPK COG5 LPAR3 FOXM1 MCPH1 EPB41L4A-DT GIGYF2 SLC33A1 DIAPH2 EEF1A1 EPB41L4A RPS10 PSPN
UTP18 RPS23 NECTIN2 NME1 ENOX2 RUSF1 ORMDL2 TMCO1 MMP26 TTTY14 YIPF5 GPC5 YIPF3 ST7L PP14571 LOC100128640 AAAS GRB7 SLC30A5 GLE1 SERF2 UNC93A ISCA1 CEP164 PPP1R2
RSRC2 EPB41 ETNK1 ZNF593 RNF25 GNS PCDHA2 RABEP1 SF3A3 SSH1 ITGB3 SIAH2 UBN1 KIAA0319L SLC39A14 STRN C3orf18 TPH1 SIRT4 FRS3 MRPL33 PPP2CA IPO9 GBX2 LOC282997
COQ7 SNTB2 DOCK9 PCYT1A TPT1 POLR2C BACE1 ADCK2 MYO1B LOC81691 ELF2 EDNRB PSMA5 TM9SF1 LYRM9 CSTF1 MYBPC3 IL17RC RBMX NAPA RMDN3 PGGT1B EXOG H3-3B TMEM165
IP6K2 PIAS1 LTBR IGF2BP3 C2CD5 CHM SYT1 PROS1 HELZ LBR RASA3 DBN1 FZD8 ZNF185 HOXD12 ERBB2 CDKL3 PES1 LOC728855 ATOX1 DUSP22 WASHC3 TIMELESS PPIA TMX4
CENPI PPIB GTSE1 RAD23A GPR37L1 DNAJC8 FBXW7 PRDM5 DENND2A APOC1 RPN1 DESI1 PEF1 ITPKB ETF1 MFAP3 TOR1AIP1 PHF24 BCAT1 ECHDC1 MRPS11 MYH15 DHCR7 KDM3B PER2
PCBP2 NEFM HSPA9 WASF1 GRM7 MKS1 ERAP1 KCNN2 MAGOH IDE DGKE BCL11B LMF1 ABCA3 UIMC1 PAFAH1B2 EN2 NTRK1 POGK PCNT COLQ ERG28 ISLR CLBA1 SPOP
SLC30A4 ABHD14A CKAP4 CGREF1 SLC20A2 GCLC NUCB2 COL4A1 SVIL DHX32 ZMPSTE24 PSME1 LTBP3 BBLN NCBP3 RADX UCN ZNF467 ACTG2 ACVR2A AKR1A1 DERA PRDM2 FAM114A2 NCDN
PLD1 EDRF1 OSER1 YBX3 SV2B RPL23A PRUNE1 RAB40AL MSMO1 PPP4C PPWD1 MAN1A2 RIOK2 TTC23 SULT4A1 TMEM214 VPS13D INTS15 CDC25C ATP13A2 AGFG1 TIMM8B ACAP2 CLEC4M HMGCS1
GTF2B ENDOG NOL6 FAM131B VAV3 NDUFB11 AMMECR1 SCN1B RPGR NF1 WBP11 MORF4L1 COPG1 DENND4B RAB21 CALCOCO2 DNASE2 PPIEL CNOT4 MCMBP DDX24 CCDC47 CLK4 CASKIN2 MLLT10
